CEBPZ (DataSet_02_118)
Homo sapiens, KnockTF

Method: differential expression after knockdown or knockout of a transcription factor or cofactor; direction is not given

Most changed genes, in the source's order (500):
SCHIP1, SEZ6, TIAM1, PMEPA1, CES4A, NCAM2, ANKRD44, ADCY4, SLC12A8, IYD, COL9A1, DNAAF8, LOC100133920, DES, IGSF9B, TBC1D26, PHEX, TRPM8, SH2D6, MICAL2, TSPOAP1, MLPH, NAALADL2, CALY, ATP2A3,
PHACTR1, ITGAM, VXN, GP2, LTK, IQSEC2, ELMO1, PCDH19, LOC100128164, C15orf62, RIBC2, CPEB1, MSMP, GAD1, ADAMTSL3, ABHD1, SGCA, WIPF1, VWA5B2, PKIA, PDCD1, RSPH10B2, LAIR2, KCNQ5, ERC2,
UGT1A6, GFAP, CACNA1G, SEMA3C, SEPTIN3, ENTPD1, MYH15, THRSP, AQP12B, WFDC2, CPT1C, EPHB3, PTPRN, VIPR1, FNDC11, HLA-DOA, LILRB3, WNT9B, SLC25A34, EXOC3L2, CPA4, LRRIQ1, GPC5, DISP3, IL12RB1,
LCN8, CELF4, HTR3B, ZP1, TG, ADD2, ABCA9, ZNF804A, NKAIN2, CIMIP2A, FBXW10B, KCNH2, CTLA4, CYP26A1, ITGB8, EYA4, FGF1, HSPA12B, PI15, EMB, MCTP1, MAPK11, CGB7, CYS1, PSORS1C1,
MGAT3, SLCO5A1, UPB1, MIA, C19orf33, C1QL1, TMEM132B, DENND2A, CPA5, TDRD12, SAMD12, CAMK1D, EIF4EBP3, C1QTNF5, LAMP3, HFM1, CD274, MYL7, DAPK2, PXMP4, COL4A2, SLC22A14, INA, GOLGA6A, HBG2,
CCDC152, PCDHA1, FOXD1, CYP39A1, SLC25A48, HAPLN3, NR1I3, CORIN, CCDC116, FANK1, ANK1, MRAP, TACR2, SPTBN5, SVOPL, P2RY6, SNORA22, CPSF4L, TMC5, MEF2C, DPYSL5, NCKAP5, RHCE, TMEM190, GNRH2,
CCL25, ANKRD53, KRTAP5-6, CAV2, PRKCG, ANKK1, PDE5A, FUT1, MMP23B, DPY19L2P3, UNC5A, RAPSN, SSBP2, LOC100132215, TULP2, FMO4, TRPM3, CEBPE, MAK, PRPH2, NR4A3, CITED1, PXDN, MAP7, USP44,
PLA1A, TIMD4, BEND6, SPOCK1, AFF2, FAM81A, FGF19, ADAMTS9, ABLIM2, CAGE1, BDKRB2, GLIS1, ATP8B5P, ABCA13, SSC5D, SOX2, PRKX, ADH1A, RYR1, ZNF470, NEK5, PSG7, SMCR5, FREY1, MGC27382,
APOLD1, ARHGAP23, CDH23, SPINT2, CCDC74B, ACTG2, MAML3, SLC67A1-AS, TMEM156, LAMB3, SMPD3, AGPAT4, ZFHX4, DDX25, CLDN23, KCNH3, ZNF534, PRKN, ANKRD23, RIPOR3, PPP1R1B, GPR161, H2AC17, FBXO39, CDHR4,
TMEM40, SNPH, POF1B, CCR7, CHI3L1, IRF4, TMEM86A, IGFN1, S1PR1, ANO5, CSPG4, DNAH12, TBX1, UGT2B15, MMP17, PCDHA10, PCDHGA11, QPCT, IZUMO1, LGSN, GULP1, GNAO1, NTS, ZNF880, SLC16A12,
TMPRSS5, CPA1, MMP23A, ABCA10, EGR3, SEL1L3, TFPI2, HEYL, CCDC8, DGCR6, PBX1, RTL9, DGCR5, PAOX, GALNT7, KRT17, ARTN, KLHL13, TTC23L, HOXC8, TBC1D30, SLC8A2, FLRT1, TRIM7, SHROOM4,
RASSF6, PODN, HIC1, FPGT-TNNI3K, POLR2J2, CCDC7, PRSS22, GCGR, LRRC37A3, VASH1, CUBN, ULBP1, IP6K3, SYTL4, PLCB2, GGT6, CHST6, FAM78B, CCL5, PTK6, GALNT3, MCHR1, MYOF, SMTNL2, IMMP1L,
LOC100289473, TAFA2, ANKRD6, TSGA10IP, TPRN, CYP26B1, SLC6A16, CHRDL2, CD79A, TSPO, LYST, LAPTM5, AZGP1P1, PRKCQ, SLC4A4, IL2RB, ZNF423, ATP1A3, P2RX1, AADAC, ACVR1C, DISP2, DOCK11, ANKRD55, SLC26A9,
OTOP2, RBM11, FAM131C, ADH1B, PRRT4, LIMS3, MGAM, CEACAM20, MNX1, LAMA3, MMP3, RRAGD, MYCBPAP, ISM1, CLEC4F, DDR2, PIPSL, COMP, MEP1A, RAD9B, MITF, SAMD13, BATF, XIRP2, REP15,
CALB2, SBK2, RXFP4, SYN1, ARHGEF10, AMOT, B3GNT5, FUT2, NRN1L, KEL, CASC2, ESPNL, EBI3, FCGBP, TSPAN12, BACH2, TLX2, PREX1, FERMT3, SNED1, IQUB, ADRA1D, MMRN2, MMP1, LOC643201,
CDKL4, CROCCP3, KCNN4, GMFG, HAP1, RFPL3S, ADCY3, KRTCAP3, FUT3, DBIL5P, CASS4, MYO15A, BHLHE41, CDK14, MYH7, OCA2, CYP2C18, KRT37, BST1, LIN28A, FAM186B, RETREG1, CLSTN2, ANKRD20A4P, GPBAR1,
INSIG1, SYCP2, ITGB3, PDE2A, DNASE1L2, CYP3A43, ST6GALNAC2, INSL3, MIR1307, IL18R1, DNAH6, POLN, VWF, POPDC2, ARL11, BRME1, PRDM6, BICDL2, HSPB6, TAGLN, COL13A1, TMEM63C, CCDC13, RPPH1, GRAMD1C,
RAB3IL1, ZSCAN23, THSD7A, CAMK2A, MAP2, KLC3, RND2, CDH9, PLEKHG1, RAB38, COL21A1, COL5A1, SPOCD1, SCN7A, ABCA8, FBXO15, NCAM1, RASGRP3, ACE, SYCE2, SCN3B, LGI3, KCTD19, MYEOV, HSPB7,
RPP38-DT, GGN, CIITA, AHNAK2, DPF3, CPLX3, DNAAF19, PCDHGA9, PLAC1, B3GNT7, SPEF1, GDF9, TNXB, GALNT6, PSCA, IFI27L2, FRMD6, MCC, PLA2G2A, ATAD3C, GBP3, SLAMF9, FGF13, MSI1, MMP20,
OSBPL1A, DRC3, LRFN4, MAPK15, GSTT4, SHISA4, COLQ, PTCD1, CD19, ATP8B4, MUC1, FOSB, VGLL3, STAG3, TECTA, PRKG2, TRPM2, ALLC, NR3C2, ADAM8, ALPL, AQP4, UFSP1, TH, FAM169BP
